Organism: Mus musculus
Source: Enrichr library Drug Perturbations from GEO
Set type: genes differentially expressed after treatment with a drug or compound
Resource: http://www.ncbi.nlm.nih.gov/geo/

Up-regulated or higher (185):
Rpl23, Nr4a1, Osgin1, Gm10335, Sqstm1, Btg1, Rpl5, Gm16374, Idi1, Fhdc1, Puf60, Irf1, Gm4076, Amotl2, 6430706D22Rik, Rplp1, Errfi1, H1f2, Rps18-ps6, Pcyt2, Rack1, Cebpb, Bdnf, Rps3, Mt2,
Dusp6, Eef2, Dusp16, Jun, Fos, Odc1, Sqle, Tra2b, H2bc4, Tiparp, Trim59, Atf4, Ubc, Eif4a2, Epc1, Ddit3, Rpl17-ps10, Egr1, Serpine1, Rpl35a, Rpl13, Junb, Acly, Rpl34, Ubb-ps,
Cdt1, Ldlr, Cited2, Snhg5, Rpl13a, Rps6-ps4, Btg2, Rps7, Lpin1, Rps29, Jmjd1c, Hmgcs1, Eef1a1, Noct, Ap3d1, Rps16-ps2, Plk2, Zfand5, Gadd45a, Thbs1, Ppp1r15a, Rpl39, Rpl19, Gadd45g, Rps5,
Gm7334, Zfp623, Ptgs2, Rpl28, Cbx4, Myc, Tdp2, Rpl41, Rpl3, Rps3a1, LOC100044627, Erdr1x, Brd2, Ckap2, Chka, Gm12508, Neat1, Gm13363, Fau, Bcar1, Chac1, H1f0, Rsrc2, Adamts1, Nfe2l2,
Klf6, Rps28, Atf3, Cdc42ep3, Slc3a2, Zfp36l1, H3f3b, Rpsa, Rps2, Ankrd1, Nfil3, Rnd3, Zcchc7, Sc5d, Rps26, Ier3, Tsc22d1, Slc20a1, Actb, 6820431F20Rik, Msmo1, Foxa2, Actg1, H2bc13, Gadd45b,
Lgals1, Id1, Id3, Bhlhe40, Scd2, Dhcr7, Klf4, Rplp0, Rpl38, Fasn, Klf10, Klhl22, Sprr1a, Rpl4, Rpl35, Rps27rt, Baiap2l1, Gm10709, Tpt1, Rplp2, Stard4, Hspa8, Ccn2, Ccnl1, Azin1,
Scd1, Cyp51, Clk1, Ddit4, Phlda1, Uba52, Rpl37a, Gm10269, Cdkn1a, Gm16409, Gpbp1, Mt1, H2ac23, Rps23, Rpl26, Pisd-ps3, Ier5l, Ifrd1, Zup1, Cdkn2b, Snhg1, Zfp36, Gm10268, Ccn1, Hnrnpdl,
Rpl23a, LOC630855, Mvd, Zfp622, Mdm2, Rabggtb, Gm8225, Tuft1, Ier2, Jdp2

Down-regulated or lower (415):
Micos10, Tmsb4x, Atp5me, Hmgb3, Eif6, Dennd5a, Cox6c, Rps13, Acot13, Ywhaz, Gm5805, Serinc3, Tuba1b, Eif3k, Vamp8, Uqcrb, Tm4sf1, Cct5, Nhp2, Tmem165, Anxa5, Hmgn2-ps1, Anapc5, Oaz1-ps, Psap,
Phb1, Sdf2, Mdh1, Ndufa5, Ppp1cc, Rbx1, Cox19, Dstn, Cst3, Gm3150, Swi5, Atp5f1d, Ap3s1, Tubb5, Pttg1, Vps28, Nckap1, B2m, Psma3, Ndufa11, Arl6ip5, Sptan1, Bsg, Naxe, Park7,
Etfb, Ldha, Ssr2, Fnta, P4hb, Ranbp1, Bloc1s1, Ifitm3, Ndufb10, Sem1, LOC100504949, Nop10, Ctsl, Gm6788, Zmpste24, Coxfa4, Dap, Hmgb1, Mknk2, Cks1b, Larp1, Ndufc2, Ccng1, Psmd13, Atp6ap2,
Mat2a, Gm10221, Gpx4, Ran, Cdc42, Psma4, Adh5, Gba1, Pfn1, H3f3a, Cdk2ap1, GM19558, Cald1, Rrm1, Chmp5, S100a4, Ccnd2, Atp5mf, Gstm1, Atp6v0e, Gng5, Eno1b, Mpc1, Ost4, H2az2,
Tceal9, Esd, Ndufb3, Gsn, Tcp1, Chchd10, Slc38a2, Akr1cl, Dynll1, Hnrnpf, Cd24a, Eid1, Tuba1a, Eif4a1, Ndfip1, Ndufc1, Chchd2l2, Akr1a1, Selenof, Lgals9, Gpx8, Tmbim4, Cnn2, Ifi30, Gmnn,
Ndufb4, Rnaseh2c, Snrpd2, Snf8, Arf1, Hint1, Ywhae, Ecm1, Fkbp2, Topbp1, Paics, Kpna2, Psmb6, Atox1, Atp5mc1, Rnasek, Romo1, 6720475J19Rik, Ddah2, Cox7a2, Ndufa3, Grn, Oxr1, Scpep1, Abracl,
Elob, Arpc3, Prdx2, Bcap31, Pdia3, Snu13, Tomm6, Psma2, Bzw1, Snrpc, Mrps18c, Clptm1l, Myl6, Tmem223, Cfl1, Ctnna1, Higd2a, Serinc1, Tmem176b, Cnn3, Cdk4, Macf1, Ufc1, Rheb, GM19420,
Usp34, Cnih4, Tsen34, Actr2, BC094435, Gstm2, Srsf1, Atp5mc3, Ndufb8, Rnf145, Grina, Eif5a, Fis1, Mrps21, Cstb, S100a11, Kif5b, Erh, Txn1, Ptma, Ndufb7, Tpm4, Rpl7a, Hadh, Plxnb2,
Myadm, Uqcrh, Ppib, Casp6, Ndufb11, Dbi, Sdhc, Rtn4, Pebp1, Mif, Rpl36a, Rpl36al, Rpl11, Lamp2, Gm12481, Clic1, Aldh1a1, Gtf3a, Serpinb6a, Csnk2b, Rtn3, Ndufa1, Gapdh, Atp1b3, Pomp, Chchd2,
Itm2b, Naa38, Cyc1, Dazap2, Ywhaq, GM3601, S100a10, Cops6, Mrpl18, Cd9, Dnaja1, Tecr, Nutf2, Akr1b8, Zfand6, Tmbim6, Fstl1, Anxa1, Supt4b, Atp6v0c, Mrfap1, Prkar1a, Rpl24, Ndufa13, Ctla2a,
Snrpg, Gsto1, Rrm2, Tax1bp3, Tpp1, Psmb3, Hsp90aa1, Prdx1, G6pdx, Aprt, Ywhah, Pclaf, Sec61g, Psme1, Gm5526, Arl6ip1, Dcn, Ephx1, Ndufv2, Bud31, Pcbp1, Tmem98, Selenop, Atp5f1c, Tmsb10,
Psmd8, Ctsa, Atp5pb, Marchf6, Tpi1, Polr2l, G6pd2, Vcp, Laptm4a, Cyb5a, Morf4l2, Ero1a, Psma5, Sptbn1, Mbnl1, Hnrnpk, Calm2, Tmed2, Dynlrb1, Psmb4, Serf2, Hnrnpa3, Mprip, Atp5pf, Pcolce,
Ndufa9, Sat1, Magoh, Arpc5, Cox6b1, Calm1, Sumo2, Nt5c, Uqcr11, Arid2, Cdh2, Pgk1, Snrpd1, Trappc1, Mrpl30, Gstp1, Skp1, Timm8b, LOC100045848, Lrrc58, H3f5, Cbx6, Atp5f1b, Znhit1, Samm50,
Flna, Stmp1, Pcna, Sec61b, Cd81, Rbbp4, Ubr5, Pgam1, Rab7, Gm13430, Atp5po, Ndufs5, Psmb5, Mgst1, Atp5pd, Marcksl1, Ndufv3, Rbm3, Amd1, Sfrp2, B230219D22Rik, Copz1, Eif4h, Ctbp1, Pdcd5,
Cct6a, Tle5, Micos13, Brip1os, Tcf19, Timp1, Lsm3, Myh9, Sdhb, Cxcl12, LOC100505088, Psenen, Fam120a, Ndufa2, Pfn2, Psma7, Chmp2a, Ube2l3, Ppp1ca, Dynlt1a, Gm2710, Cdc123, Psme4, Ndufa7, Ifitm2,
Rbbp7, Tkt, Arln, Emp3, H2az1, Ndufs8, Pgls, Cox5a, S100a6, Myl12b, Ddx3x, Map1lc3b, Atp5mj, Jpt1, Arpc4, Morf4l1-ps1, Idh1, Cbfb, Atp5if1, Gabarap, Cycs, Rpl27, Pgrmc1, Nme2, Dynll2,
Rps27l, Tomm20, Oaz1, Rnaset2a, Calr, Phf5a, Mdh2, Ptp4a2, Tmem147, Spcs2, Hsbp1, Ndufa8, Timm17a, Clu

Gene set: Bisphenol A 6623 mouse GSE4650 sample 3573
Study: GSE4650
